# Mtorc2 Rac1 Predisposes Idh1-Mutated GSE147223 1

Organism: Homo sapiens
Source: Enrichr library RNAseq Automatic GEO Signatures Human
Set type: genes differentially expressed between conditions of a GEO RNA-seq study

Up-regulated or higher (250):
A2M, ABCA1, ABHD2, AC023908.1, ADAMTS12, ADORA2B, AGTRAP, AHNAK2, AKR1C1, ANGPTL4, APCDD1L, APOL1, APOL6, ATP11A, ATP2B1, BACE2, BASP1, BCAR3, BCL2L11, BHLHE40, BHLHE41, BIRC3, BOC, BRINP1, BTF3L4P4,
BTN3A1, C1R, C1S, C3, CACNG4, CASP4, CCDC80, CD180, CD33, CD68, CD82, CDKN1A, CDON, CEMIP, CES1P2, CFB, CHI3L1, CHI3L2, CHST11, CHST15, CIART, CLDN12, CLU, CNTNAP2, COL17A1,
CP, CPA4, CPEB1, CSF1, CTSH, CTSS, CXADR, CXCL12, CYBRD1, DMBX1, DNER, DNM1, DPYSL5, DRD2, DSE, DSG2, DUSP10, DUSP5, EDIL3, ELFN2, ENTREP2, EPAS1, EPHA5, EPHB2, ERAP1,
ERAP2, ERMP1, ERP29, FAP, FLRT2, FMNL1, FN1, FNDC3B, FPR1, GAS7, GCNT1, GFPT2, GIMAP6, GJA1, GJB2, GLDC, GOPC, HAS3, HEPH, HERC2P2, HERC5, HIVEP2, HMCN1, HMGN5, HMOX1,
HS3ST3B1, HSPA5, IDH1, IDO1, IGFBP3, IGFBP4, IL11, IL13RA2, IL27RA, IL4R, IRF1, ITGA1, ITGA2, ITGB3, KALRN, KCNAB2, KCNMA1, KCNN4, KDM5B, KITLG, L1CAM, LAMC1, LGR4, LOX, LPXN,
LRP1, LRP1B, LRRC17, LRRK1, LTBP1, MAGEH1, MAMDC2, MAN1A1, MAP1A, MAST4, MATN2, MDGA1, MEST, MGLL, MGP, MGST1, MME, MMP14, MMP3, MMP7, MT-ND5, MTRNR2L1, MTRNR2L12, MTRNR2L6, MTRNR2L8,
NAV1, NEO1, NFASC, NNMT, NOTCH2, NPAS2, NR1D2, NTN1, NTN4, NTNG1, NUDT11, OLFML2B, P3H2, P4HA2, PAPPA, PAX8, PBXIP1, PCDHGC3, PCDHGC5, PDZD4, PER3, PGCKA1, PLAUR, PODXL, PREX1,
PRSS23, PSD4, PTGR3, PTK2, PTPRE, PTPRK, PTPRU, PTX3, RFX8, RIMBP2, RIN2, RNF24, ROR1, ROS1, RPS6KA2, RTL9, S100A2, SCD, SCPEP1, SEL1L3, SEMA3C, SEMA7A, SERINC2, SERPINE1, SERPINE2,
SFRP1, SH3PXD2A, SLC16A2, SLC1A3, SLC20A1, SLC25A23, SLC2A12, SLC8A1, SLCO4A1, SLPI, SMIM3, SOCS5, SORCS2, SPSB1, SQOR, STC1, STEAP1, SULF2, SYNC, SYNPO, TACR1, TBC1D4, TCN1, TEF, TENM2,
TENM4, TGFB3, TGFBI, THSD1, TIAM1, TLR6, TMEM158, TMEM255A, TMEM71, TMTC1, TNC, TNFRSF21, TNFSF10, TP53I11, TRABD2A, TRAF1, TTC3P1, UCN2, UST, VEGFA, WNT5B, WWC1, XDH, ZBTB38, ZMIZ1

Down-regulated or lower (250):
MOXD1, STC2, KRT18, LINGO2, ITGBL1, ANKRD1, ZNF542P, COL5A2, DACH1, SLC25A28, DLAT, SLAIN1, KCTD15, SLC16A9, RGMA, ATIC, SEMA3B, SPOCK1, NUP210, PTPN1, NRG2, S100B, TUBB2B, TBC1D2B, CMTM8,
PLAT, NISCH, MEIS2, PPM1M, FAM131A, MARVELD1, TTBK1, FOXRED2, FLRT3, PICK1, FMN2, ANKS1B, AMOTL2, CYB5R2, SOCS2, EDN1, CGNL1, NRXN3, COL9A3, ITPK1, KLHL13, CRACD, EXTL1, GNG7, LMO3,
SPP1, RGS7, MYEOV, EDNRB, TMTC4, PKP2, PABPC4, LRRC2, CDH6, PEG10, ANXA6, NIPSNAP1, FST, KCND3, POSTN, CTNNA2, CRYAB, TMEM200C, INPP1, HDAC9, POU3F2, GULP1, TMEM200A, GABBR2, GSN,
CCN2, CHAF1A, FAT3, CA9, LGR5, RIPOR2, CIRBP, DDX56, NEDD4, SLC26A11, AKAP6, PCDH10, IGFBP2, TRAM2, SAMD5, VIT, NR1H4, TACC1, IL7R, SLCO5A1, PFKP, RRM2, FOXA1, COL1A2, MSANTD2,
CC2D2A, SGK1, PRUNE2, AL078584.1, MEIS3P1, ALDH1A3, RHOJ, EGR1, CKB, NUDT4B, KRT81, CD274, MTCL1, GPC4, SULF1, UHRF1, EEFSEC, DNAJC6, SLIT2, CRIM1, SLC43A3, CADM1, SOX9, E2F8, PHRF1,
DNM3, DPM3, SERPINH1, SORBS3, NEGR1, GPM6A, OPRD1, MNMIP1, LMCD1, TSEN54, PPP2R2B, COL11A1, JUP, SMN1, PASK, AFF2, EPHA3, SLC44A5, PLXND1, NACC2, CORO2B, FABP7, LYPD1, DIO2, STOM,
FOXG1, NEDD9, LPL, TNFSF4, ABI3BP, ARNT2, RANGRF, PTPRB, NUDT4P2, GATA3, NOL6, WDR76, VAT1L, NFIC, IGFBP5, PGF, TGM2, NEFL, AMOT, CCND1, STRA6, SAMD11, PDE4A, GRPR, CNR1,
DIRAS3, KRT80, ACTG2, CHSY3, TFAP2C, TOR4A, PCDH20, ERCC2, B4GALNT3, F3, FRMD3, OLA1P3, PIEZO2, ZNF853, MCM5, F2R, ACP6, EFEMP1, PDE1C, TCF19, AC104057.1, LRRC8B, RNF157, MAGEB17, SMTN,
TOM1L2, SOX13, LOXL4, TRIM38, HR, PRSS35, LRATD2, ADRA1D, MTMR1, NES, WSCD1, SGSH, DIRAS1, SOX2, DOK5, EFEMP2, LMO7, LIMD1, C5orf46, AK4, PA2G4, EFNB2, AJUBA, AZGP1, AK5,
ARHGAP23, INHBA, LRAT, CTSZ, TRAPPC9, ANK1, ACTG1, NT5DC2, ANKRD18DP, MYBL2, ITGB8, RFLNB, ARRDC4, MDK, WWC3, RP1L1, MT1E, GAP43, CELSR2, NTRK3, TXNIP, TLR4, CHFR, MMP17, ARHGAP33

Study: GSE147223
